Set: CPC006 MCF7 6H-sid 26681509-88.8
Species: Homo sapiens
Database: Enrichr library LINCS L1000 Chem Pert
Set type: genes differentially expressed after treatment with a drug or compound
Resource: https://clue.io/

Up-regulated or higher (64):
ADAM10, ALDOB, ANKRD12, APBB2, ARFRP1, ASB4, ASRGL1, ASS1, ATP11B, ATXN10, AVIL, BAG4, BCAT2, BNC2, C2CD5, C5, CASKIN2, CBLL1, CCDC144A, CCKAR, CCL25, CD40, CD81, CDC14B, CDC20,
CDHR1, CFH, CHRNA9, CLCNKB, CLN3, CRBN, CYP2J2, DHX9, DICER1, ECD, EP300, EPN2, ERGIC3, ERLIN1, FBXL12, GCLC, GNRHR, HEMK1, IDH2, INVS, KAT8, KBTBD11, LOXL1, LYRM1, MAP7D3,
MISP, PGGHG, PLEKHH3, PPARG, PRKAG2, PTK2B, RPAP1, SLC27A3, SMNDC1, SSBP2, SYNGR3, TMEM258, TRIM13, UBQLN2

Down-regulated or lower (28):
CADM4 NOSIP MTCL1 EGFR ASGR1 ZNF862 CEBPE ZNF91 DUSP14 ATP2A3 BBIP1 CHRNA5 NRG1 PTGES ADAMTS7 ATIC BLMH DNAJC1 ABCC6 RABGAP1L ZNF83 WASHC3 ANO10 ABHD5 TUBB6
FKBP14 EPB41L1 CLEC16A
